Organism: Homo sapiens
Source: Harmonizome dataset LINCS L1000 CMAP Signatures of Differentially Expressed Genes for Small Molecules
Set type: small molecule perturbation
Association: gene-small molecule associations by differential expression of gene following small molecule perturbation
Measurement: gene expression by L1000 assay

Increased expression (193):
1060P11.3, ABCC1, ABI1, ACKR3, ACSL3, ADAMDEC1, AHNAK, AKR1B10, ANXA1, ANXA7, APLP2, APOD, ARG2, ARPP19, ASNS, ATF3, ATP2B1, ATP2C1, ATP6V0C, ATP9A, BANK1, BBX, BCL6, BMP6, BNIP3L,
BRD4, BUD23, C1orf115, CCK, CCL19, CD59, CDKN1A, CFD, CFLAR, CHPT1, CLDN5, CLDN8, CLIC4, COASY, COTL1, CREBBP, CSRP2, CST3, CXCL14, DAXX, DDHD2, DDIT4, DLX5, DSTN, DUSP14,
DUSP22, EFEMP1, EMP1, ENPP2, FABP4, FBXO11, FGFR1, FOXG1, FOXO3, FZD7, GABARAPL1, GADD45B, GATAD2A, GLUL, GNPTAB, GPM6B, GPNMB, GREM1, GRN, GSN, GULP1, H2AC8, H2BC12L, H2BC5, H2BC7,
H2BC8, HEY1, HIPK1, HMG20B, HOMER2, ID2, ID4, IDS, IFI27, IFRD1, IGF1R, IKZF1, IL1RN, IL7R, IST1, JARID2, KIF5B, KLF10, KLF4, KLF6, KRT14, KRT15, KRT16, KRT5, KRT6A,
KRT6B, LAMP1, LGALS2, LHX2, LMO4, LRRFIP1, LZTFL1, MAFB, MAPKAPK2, MED13L, MEF2C, MKRN1, MME, MMP7, MMP9, MNAT1, MSN, MSX1, MT1E, MT1M, MYO5A, NAP1L1, NDRG1, NOTCH2, NRGN,
NTRK2, NUP58, OGA, PAK1, PDE2A, PDGFC, PDLIM1, PFKFB3, PI3, PKP1, PPM1B, PPP1R15A, PPP2R5A, PRNP, PRR7, PSAP, PSIP1, PSMA7, QKI, RAC1, RAE1, RAPGEF2, RB1CC1, RCAN1, RNF11,
RTN3, RUNX1, S100A7, SCGB1A1, SCPEP1, SDCBP, SEC14L1, SENP6, SERPINA3, SFN, SLC35F2, SLC7A11, SLIT2, SMAD3, SPARCL1, SPINK5, SPINT2, SPRR1B, SPRR3, SRC, STK24, STYK1, SUB1, TCF4, TLE1,
TMEM47, TMSB15A, TNIP1, TSC22D3, TUBA1A, TXNIP, TXNRD1, USP12, USP7, VAPB, VGLL4, VLDLR, VOPP1, WIF1, XIST, YBX3, YTHDF1, ZDHHC7

Decreased expression (169):
ABCB6, ABCC3, ABCC6, AFP, AGT, AHSG, AK2, APOA2, APOB, ARFIP2, ARHGDIA, ASCC3, ASS1, ATP5MC1, BAZ1A, BEX3, BHLHE41, BHMT, BPHL, BRCA1, BTG2, C6orf120, CAD, CCND2, CD24,
CDH6, CHST2, CKAP4, CNPY2, COA3, COA4, COX11, CP, CPNE3, CX3CR1, DDB2, DESI1, DHFR, DLK1, DUS1L, ECHDC1, EDNRA, EIF5, ELOVL6, EMG1, ERBB3, ERGIC2, FABP6, FADS1, FAM216A,
FEN1, FN1, GALE, GAP43, GATM, GBP1, GEMIN6, GINS1, GOLGA8A, GOLGA8B, HACD1, HAL, HEATR1, HLA-DQA1, HLA-DQB1, HMGA2, HNMT, HOPX, IFI44L, IGFBP1, IL32, IPO4, KCNJ15, KDELR2, KDELR3,
L1CAM, LGR4, LOC100505650, MAF, MAN1A1, MANSC1, MATN2, MCAM, MEA1, MEIS1, MPZL2, MRPL12, MRPL17, MRPL19, MRPL57, MRPS16, MSRB1, MUC16, MXRA7, MYCBP, NEFM, NID2, NIPSNAP1, NOC3L, NT5E,
OBSL1, ORMDL2, OXLD1, PAICS, PCMT1, PCYT2, PDE4DIP, PEG3, PIPOX, PLAT, PLAU, PLN, POP4, PPP2R3C, PREB, PRORP, PRPF4, PTGER3, PTRH2, PYGL, RBM3, RFC5, RNF128, RRM2, RTL8C,
RXYLT1, SEC22B, SEC24D, SEL1L3, SERPINE2, SFRP4, SIGMAR1, SKIC2, SKP2, SLC25A11, SLC2A10, SLC38A1, SLC3A1, SLC5A6, SMARCA1, SORL1, SPATS2L, SPINK2, STRA13, TCEAL9, TFPI2, TGM2, THTPA, TIMM8B, TIMM9,
TLCD3A, TMEM176A, TMEM176B, TMEM177, TMEM223, TNFSF10, TPCN1, TPRKB, TSPAN12, TSPAN8, TSR1, TYMS, UBE3C, UGT2B28, UMPS, XBP1, ZDHHC6, ZIC1, ZNF232

Set: BRD-K44227013_ponatinib_HEPG2_24_h_3.33_um
